Set: CPC006 AGS 6H-px12-30.0
Species: Homo sapiens
Database: Enrichr library LINCS L1000 Chem Pert
Set type: genes differentially expressed after treatment with a drug or compound
Resource: https://clue.io/

Up-regulated or higher (102):
- AAK1 (AP2 associated kinase 1)
- AASS (aminoadipate-semialdehyde synthase)
- ABI2 (abl interactor 2)
- ACAA2 (acetyl-CoA acyltransferase 2)
- ACOX1 (acyl-CoA oxidase 1)
- ADD3 (adducin 3)
- AKR1B1 (aldo-keto reductase family 1 member B)
- ALDH1L1 (aldehyde dehydrogenase 1 family member L1)
- ALPK1 (alpha kinase 1)
- ANKRA2 (ankyrin repeat family A member 2)
- AP1M2 (adaptor related protein complex 1 subunit mu 2)
- APMAP (adipocyte plasma membrane associated protein)
- APOL5 (apolipoprotein L5)
- AQP1 (aquaporin 1 (Colton blood group))
- ARHGAP26 (Rho GTPase activating protein 26)
- ARHGAP28 (Rho GTPase activating protein 28)
- ARHGEF3 (Rho guanine nucleotide exchange factor 3)
- ASB4 (ankyrin repeat and SOCS box containing 4)
- ASMTL (acetylserotonin O-methyltransferase like)
- ATF4 (activating transcription factor 4)
- ATG9A (autophagy related 9A)
- ATP6V0E1 (ATPase H+ transporting V0 subunit e1)
- ATXN2L (ataxin 2 like)
- AZGP1P1 (AZGP1 pseudogene 1)
- BAG3 (BAG cochaperone 3)
- BTD (biotinidase)
- CACNA1D (calcium voltage-gated channel subunit alpha1 D)
- CACNG4 (calcium voltage-gated channel auxiliary subunit gamma 4)
- CACNG5 (calcium voltage-gated channel auxiliary subunit gamma 5)
- CAPZA2 (capping actin protein of muscle Z-line subunit alpha 2)
- CCHCR1 (coiled-coil alpha-helical rod protein 1)
- CCR9 (C-C motif chemokine receptor 9)
- CD164 (CD164 molecule)
- CDC14B (cell division cycle 14B)
- CEP72 (centrosomal protein 72)
- CGA (glycoprotein hormones, alpha polypeptide)
- CHRNA5 (cholinergic receptor nicotinic alpha 5 subunit)
- CILP (cartilage intermediate layer protein)
- CLN8 (CLN8 transmembrane ER and ERGIC protein)
- CNMD (chondromodulin)
- COL1A1 (collagen type I alpha 1 chain)
- CPD (carboxypeptidase D)
- CUL4A (cullin 4A)
- DDX28 (DEAD-box helicase 28)
- DLEC1 (DLEC1 cilia and flagella associated protein)
- EDEM2 (ER degradation enhancing alpha-mannosidase like protein 2)
- EED (embryonic ectoderm development)
- ENDOU (endonuclease, poly(U) specific)
- ENPP1 (ectonucleotide pyrophosphatase/phosphodiesterase 1)
- ESR1 (estrogen receptor 1)
- FBXO9 (F-box protein 9)
- GUF1 (GTP binding elongation factor GUF1)
- HAB1
- HBB (hemoglobin subunit beta)
- HLA-DMA (major histocompatibility complex, class II, DM alpha)
- HLA-DRA (major histocompatibility complex, class II, DR alpha)
- HLF (HLF transcription factor, PAR bZIP family member)
- HSPG2 (heparan sulfate proteoglycan 2)
- HTR3A (5-hydroxytryptamine receptor 3A)
- HUNK (hormonally up-regulated Neu-associated kinase)
- ITCH (itchy E3 ubiquitin protein ligase)
- ITGA2 (integrin subunit alpha 2)
- ITGA5 (integrin subunit alpha 5)
- ITGA6 (integrin subunit alpha 6)
- ITPR1 (inositol 1,4,5-trisphosphate receptor type 1)
- KCND3 (potassium voltage-gated channel subfamily D member 3)
- KCNJ12 (potassium inwardly rectifying channel subfamily J member 12)
- KCNMA1 (potassium calcium-activated channel subfamily M alpha 1)
- KIAA0319 (KIAA0319)
- KNG1 (kininogen 1)
- KXD1 (KxDL motif containing 1)
- LAMB4 (laminin subunit beta 4)
- MARS1 (methionyl-tRNA synthetase 1)
- MVB12B (multivesicular body subunit 12B)
- NALF2 (NALCN channel auxiliary factor 2)
- NEU2 (neuraminidase 2)
- P4HTM (prolyl 4-hydroxylase, transmembrane)
- PATJ (PATJ crumbs cell polarity complex component)
- POU4F2 (POU class 4 homeobox 2)
- PRPF18 (pre-mRNA processing factor 18)
- PTPRF (protein tyrosine phosphatase receptor type F)
- RBCK1 (RANBP2-type and C3HC4-type zinc finger containing 1)
- RBMX (RNA binding motif protein X-linked)
- REEP5 (receptor accessory protein 5)
- RFC2 (replication factor C subunit 2)
- RSU1 (Ras suppressor protein 1)
- RTN3 (reticulon 3)
- SH3BP5 (SH3 domain binding protein 5)
- SLC19A4P (solute carrier family 19 member 4, pseudogene)
- SLC27A3 (solute carrier family 27 member 3)
- SMC1A (structural maintenance of chromosomes 1A)
- SMNDC1 (survival motor neuron domain containing 1)
- SORBS3 (sorbin and SH3 domain containing 3)
- SYNGR3 (synaptogyrin 3)
- TALDO1 (transaldolase 1)
- TANC2 (tetratricopeptide repeat, ankyrin repeat and coiled-coil containing 2)
- TBC1D1 (TBC1 domain family member 1)
- TCERG1 (transcription elongation regulator 1)
- TJP1 (tight junction protein 1)
- TMEM230 (transmembrane protein 230)
- TRPM3 (transient receptor potential cation channel subfamily M member 3)
- WASHC3 (WASH complex subunit 3)

Down-regulated or lower (33):
ARMC9, GCAT, CYP2A7P1, DOCK9, ERLIN2, HSPA1A, HAUS6, NRG1, IQGAP1, ANK1, NMT1, GOSR1, CYB5B, CEP57, ZZEF1, TNFRSF4, ACAP1, ZYX, GATA3, GNAI3, COMMD8, CORO1A, CAMSAP2, HR44, BMP8B,
ARID3B, ACO2, MCOLN1, ELAVL1, ARHGAP25, GFPT1, COPB2, ZSCAN12
